Set: meteneprost-7500
Species: Homo sapiens
Database: Harmonizome dataset CMAP Signatures of Differentially Expressed Genes for Small Molecules
Set type: small molecule perturbation
Association: gene-small molecule associations by differential expression of gene following small molecule perturbation
Measurement: gene expression by microarray

Increased expression (100):
- AHCYL2 (adenosylhomocysteinase like 2)
- AP2A2 (adaptor related protein complex 2 subunit alpha 2)
- AP3S2 (adaptor related protein complex 3 subunit sigma 2)
- APLP1 (amyloid beta precursor like protein 1)
- ARAP1 (ArfGAP with RhoGAP domain, ankyrin repeat and PH domain 1)
- ARHGEF28 (Rho guanine nucleotide exchange factor 28)
- ARIH2 (ariadne RBR E3 ubiquitin protein ligase 2)
- ASB1 (ankyrin repeat and SOCS box containing 1)
- ATF7IP2 (activating transcription factor 7 interacting protein 2)
- ATP2A3 (ATPase sarcoplasmic/endoplasmic reticulum Ca2+ transporting 3)
- BAHCC1 (BAH domain and coiled-coil containing 1)
- BAIAP2 (BAR/IMD domain containing adaptor protein 2)
- BCAT2 (branched chain amino acid transaminase 2)
- CACNA1H (calcium voltage-gated channel subunit alpha1 H)
- CCDC28B (coiled-coil domain containing 28B)
- CDK18 (cyclin dependent kinase 18)
- CELSR3 (cadherin EGF LAG seven-pass G-type receptor 3)
- CFLAR (CASP8 and FADD like apoptosis regulator)
- CHKB (choline kinase beta)
- CLCF1 (cardiotrophin like cytokine factor 1)
- CLMN (calmin)
- COL1A1 (collagen type I alpha 1 chain)
- CYP3A4 (cytochrome P450 family 3 subfamily A member 4)
- DGCR8 (DGCR8 microprocessor complex subunit)
- DUSP4 (dual specificity phosphatase 4)
- EFNB3 (ephrin B3)
- EIF5 (eukaryotic translation initiation factor 5)
- EPHA2 (EPH receptor A2)
- FBXO31 (F-box protein 31)
- FEM1B (fem-1 homolog B)
- GH1 (growth hormone 1)
- GLS (glutaminase)
- GPC1 (glypican 1)
- GSTT1 (glutathione S-transferase theta 1)
- H2AC16 (H2A clustered histone 16)
- H2BC11 (H2B clustered histone 11)
- HDAC7 (histone deacetylase 7)
- INPP4A (inositol polyphosphate-4-phosphatase type I A)
- ISG20 (interferon stimulated exonuclease gene 20)
- JADE2 (jade family PHD finger 2)
- JUN (Jun proto-oncogene, AP-1 transcription factor subunit)
- KCNK12 (potassium two pore domain channel subfamily K member 12)
- KLF7 (KLF transcription factor 7)
- KREMEN2 (kringle containing transmembrane protein 2)
- LAMP1 (lysosome associated membrane protein 1)
- LIG3 (DNA ligase 3)
- MAP3K12 (mitogen-activated protein kinase kinase kinase 12)
- MAPRE3 (microtubule associated protein RP/EB family member 3)
- MC2R (melanocortin 2 receptor)
- MCOLN1 (mucolipin TRP cation channel 1)
- MGAT3 (beta-1,4-mannosyl-glycoprotein 4-beta-N-acetylglucosaminyltransferase)
- MVK (mevalonate kinase)
- MXD4 (MAX dimerization protein 4)
- NCAPH2 (non-SMC condensin II complex subunit H2)
- NEK1 (NIMA related kinase 1)
- NPFFR1 (neuropeptide FF receptor 1)
- PAK4 (p21 (RAC1) activated kinase 4)
- PCBP4 (poly(rC) binding protein 4)
- PCDHA5 (protocadherin alpha 5)
- PCDHB13 (protocadherin beta 13)
- PDCD1 (programmed cell death 1)
- POFUT1 (protein O-fucosyltransferase 1)
- PPFIA3 (PPFI scaffold protein A3)
- PSEN2 (presenilin 2)
- RAB11FIP3 (RAB11 family interacting protein 3)
- RABGAP1 (RAB GTPase activating protein 1)
- RASGRP2 (RAS guanyl releasing protein 2)
- RBM19 (RNA binding motif protein 19)
- RRAGD (Ras related GTP binding D)
- RUFY3 (RUN and FYVE domain containing 3)
- SH2D4A (SH2 domain containing 4A)
- SLC4A7 (solute carrier family 4 member 7)
- SLC7A11 (solute carrier family 7 member 11)
- SOD2 (superoxide dismutase 2)
- SRF (serum response factor)
- SRSF11 (serine and arginine rich splicing factor 11)
- STX3 (syntaxin 3)
- SYBU (syntabulin)
- SYNGR1 (synaptogyrin 1)
- TADA3 (transcriptional adaptor 3)
- TAP2 (transporter 2, ATP binding cassette subfamily B member)
- TFPI (tissue factor pathway inhibitor)
- TGIF2 (TGFB induced factor homeobox 2)
- TJAP1 (tight junction associated protein 1)
- TMEM209 (transmembrane protein 209)
- TNFRSF25 (TNF receptor superfamily member 25)
- TRIO (trio Rho guanine nucleotide exchange factor)
- TSC2 (TSC complex subunit 2)
- TSC22D4 (TSC22 domain family member 4)
- TTLL5 (tubulin tyrosine ligase like 5)
- U2AF2 (U2 small nuclear RNA auxiliary factor 2)
- URI1 (URI1 prefoldin like chaperone)
- VAMP1 (vesicle associated membrane protein 1)
- VDR (vitamin D receptor)
- VEGFC (vascular endothelial growth factor C)
- WDR76 (WD repeat domain 76)
- ZER1 (zyg-11 related cell cycle regulator)
- ZNF444 (zinc finger protein 444)
- ZNF609 (zinc finger protein 609)
- ZNF747 (zinc finger protein 747)

Decreased expression (99):
RNF25, ADAM15, INKA2, MAL, PPP2R3B, UPK3A, CHMP6, NUP62CL, FRMD1, CTRL, MAP3K2, RNF19A, ANKFY1, GALNT12, INPP1, NUDT18, GABRR2, CBL, OTUB2, SSR3, RFX7, ZNF654, CDK3, HCRTR2, ZNF573,
LINC00597, AIDA, EGFL7, PLEKHA2, RABL3, BGLAP, LNPEP, RPL23AP32, R3HCC1L, SUV39H2, TUBA4B, OAS3, FCN3, SLC9A8, TUBA8, SLC26A2, GLB1L, NDUFAF7, AMT, SLC20A2, SLC28A1, YIPF5, LOC642236, MAK, POLR2J2,
KIF18A, STAG3, ATAT1, SGCG, FLNC, MAP9, TSGA10, B3GNT2, PCDHGB5, TUBA3D, NUS1P3, ST3GAL5, TRIM5, ICAM4, MADCAM1, TIMM50, IL36RN, CRYBG3, TRMT13, STAG3L4, ZNF286A, EIF5A2, DDX31, RALGPS2, CDADC1,
CEP85, ZNF141, DGAT1, SLPI, IFI35, FGF23, GTF2I, PCDHB12, CA5BP1, CDK20, ABCA12, GNAT2, C22orf46P, GABPA, GSTCD, NEK11, KRT83, KCNMB1, PIGH, SLC12A5, TFAP4, CWF19L1, IFI6, C11orf21
